Organism: Homo sapiens
Source: Enrichr library LINCS L1000 Chem Pert
Set type: genes differentially expressed after treatment with a drug or compound
Resource: https://clue.io/

Up-regulated or higher (97):
- CA12 (carbonic anhydrase 12)
- DUSP1 (dual specificity phosphatase 1)
- CREG1 (cellular repressor of E1A stimulated genes 1)
- ARG2 (arginase 2)
- EPHA3 (EPH receptor A3)
- GNAI2 (G protein subunit alpha i2)
- CLDN15 (claudin 15)
- ATP5MG (ATP synthase membrane subunit g)
- SLC14A2 (solute carrier family 14 member 2)
- LAMA3 (laminin subunit alpha 3)
- WWC2 (WW and C2 domain containing 2)
- VWA7 (von Willebrand factor A domain containing 7)
- BNIP3 (BCL2 interacting protein 3)
- DMWD (DM1 locus, WD repeat containing)
- GRIP2 (glutamate receptor interacting protein 2)
- CXCL10 (C-X-C motif chemokine ligand 10)
- CCNA2 (cyclin A2)
- ALAS1 (5'-aminolevulinate synthase 1)
- NR0B1 (nuclear receptor subfamily 0 group B member 1)
- FBXL6 (F-box and leucine rich repeat protein 6)
- ESRRA (estrogen related receptor alpha)
- BHMT2 (betaine--homocysteine S-methyltransferase 2)
- GHR (growth hormone receptor)
- CAPN9 (calpain 9)
- PIK3R3 (phosphoinositide-3-kinase regulatory subunit 3)
- EXOC7 (exocyst complex component 7)
- COL4A3 (collagen type IV alpha 3 chain)
- ZNF91 (zinc finger protein 91)
- ALDH9A1 (aldehyde dehydrogenase 9 family member A1)
- CA4 (carbonic anhydrase 4)
- DHRS7 (dehydrogenase/reductase 7)
- MCOLN1 (mucolipin TRP cation channel 1)
- DNASE1L3 (deoxyribonuclease 1L3)
- GTF2H3 (general transcription factor IIH subunit 3)
- F7 (coagulation factor VII)
- FAM174C (family with sequence similarity 174 member C)
- NFATC3 (nuclear factor of activated T cells 3)
- APOE (apolipoprotein E)
- CHMP6 (charged multivesicular body protein 6)
- PTK2B (protein tyrosine kinase 2 beta)
- ERBB3 (erb-b2 receptor tyrosine kinase 3)
- PTPRF (protein tyrosine phosphatase receptor type F)
- FBXO24 (F-box protein 24)
- INE1 (inactivation escape 1)
- CDK13 (cyclin dependent kinase 13)
- PRY (PTPN13 like Y-linked)
- EDNRA (endothelin receptor type A)
- ANKRA2 (ankyrin repeat family A member 2)
- EIF2D (eukaryotic translation initiation factor 2D)
- MAP3K4 (mitogen-activated protein kinase kinase kinase 4)
- BAP1 (BRCA1 associated deubiquitinase 1)
- ANGPTL2 (angiopoietin like 2)
- CCDC144A (coiled-coil domain containing 144A)
- BMP10 (bone morphogenetic protein 10)
- CREBL2 (cAMP responsive element binding protein like 2)
- BAX (BCL2 associated X, apoptosis regulator)
- COL18A1 (collagen type XVIII alpha 1 chain)
- CXCL11 (C-X-C motif chemokine ligand 11)
- SPP1 (secreted phosphoprotein 1)
- CDS2 (CDP-diacylglycerol synthase 2)
- ACADL (acyl-CoA dehydrogenase long chain)
- BIRC2 (baculoviral IAP repeat containing 2)
- PLS1 (plastin 1)
- ARL4C (ARF like GTPase 4C)
- PSMA7 (proteasome 20S subunit alpha 7)
- DAG1 (dystroglycan 1)
- APBB2 (amyloid beta precursor protein binding family B member 2)
- ARHGAP28 (Rho GTPase activating protein 28)
- CCNA1 (cyclin A1)
- GOLGA1 (golgin A1)
- C5 (complement C5)
- DHRS12 (dehydrogenase/reductase 12)
- CCND2 (cyclin D2)
- LIMCH1 (LIM and calponin homology domains 1)
- ATP2B2 (ATPase plasma membrane Ca2+ transporting 2)
- HDAC6 (histone deacetylase 6)
- DNAH3 (dynein axonemal heavy chain 3)
- CYP51A1 (cytochrome P450 family 51 subfamily A member 1)
- CAMK2B (calcium/calmodulin dependent protein kinase II beta)
- ALDOB (aldolase, fructose-bisphosphate B)
- TEDC2 (tubulin epsilon and delta complex 2)
- ADAMTS7 (ADAM metallopeptidase with thrombospondin type 1 motif 7)
- GRN (granulin precursor)
- CD2BP2 (CD2 cytoplasmic tail binding protein 2)
- NUDCD3 (NudC domain containing 3)
- CORO1A (coronin 1A)
- EPOR (erythropoietin receptor)
- CHRDL1 (chordin like 1)
- HERC6 (HECT and RLD domain containing E3 ubiquitin protein ligase family member 6)
- ISOC1 (isochorismatase domain containing 1)
- CLEC16A (C-type lectin domain containing 16A)
- RAB31 (RAB31, member RAS oncogene family)
- ARID1A (AT-rich interaction domain 1A)
- NPY (neuropeptide Y)
- GADD45A (growth arrest and DNA damage inducible alpha)
- NEUROG3 (neurogenin 3)
- DST (dystonin)

Down-regulated or lower (107):
AARSD1 AASDHPPT ACTN4 ADAM12 ADAMTS8 ADSL AGPAT1 AIMP2 AKTIP ALX3 ANKRD12 AP2S1 APOA1 ARAP2 ARHGAP25 ARID4B ARID5B ATP6V1C1 B3GALT1 B4GALT4 BBIP1 BCR BECN1 BNC2 CALY
CAMK2B CAND1 CASKIN2 CASP3 CCDC88A CCL22 CCL5 CCZ1 CD81 CDHR1 CDK5RAP3 CEP43 CES1P1 CHD3 CLCNKB CLN3 COA1 COL4A6 CPSF7 CRBN CRHR2 CRYZ CSPG5 CTNS CUL9
CXCR1 CYP2A7P1 DAXX DBP DDX3X DEGS1 DMAC2L DPYSL4 DSP DUT EBP EIF1AX ELAVL1 ELK4 EP300 EPS8L3 ERAP1 ERLIN1 FASTKD2 FGA FTSJ1 GABRB3 GNB1 GNG5 GPR137
HDGFL3 HFE HMG20B IGFALS IMPG1 IREB2 IRF1 ITGBL1 JMJD6 KBTBD2 MAPKBP1 METRN MYO1F NOP56 NRIP3 NRP2 OXA1L P3H2 PCLAF PRKCI RFX5 SH3BP5 SMNDC1 STAT5B TM9SF1
TMCO1 TMEM258 TOP2A UBE2L6 USP14 WDR83OS WNT6

Gene list: CPC004 HEPG2 6H-vorinostat-10.0
